A-Vietnam-1203-2004(H5N1)_2day-IDO1KO_None_GSE40792
Homo sapiens, Harmonizome dataset GEO Signatures of Differentially Expressed Genes for Viral Infections

Study: GSE40792
Link: http://www.ncbi.nlm.nih.gov/geo/query/acc.cgi?acc=GSE40792
Set type: virus perturbation
Association: gene-virus associations by differential expression of gene following viral infection
Measurement: gene expression by microarray

Increased expression (299):
SAMHD1, TRIM6-TRIM34, CDKN2D, GBP6, STAT1, NAMPT, CD47, GBP5, CPNE2, UBA7, HECW1, LYPLA1, BATF2, PLEKHA2, RCN1, CDK6, IFIH1, PSMB10, STAT2, SORCS3, TBK1, SUZ12, PFKP, SMAD1, IRGM,
TRIM6, EIF4E3, MCL1, XRN2, EIF2AK2, ATAD1, RANBP1, CAMK2D, PGK1, RTP4, IFIT1B, SOCS1, SPTY2D1, ATP6V1D, ZNF202, ABHD8, USP25, SPATA13, PARP14, HFE, PFKFB3, TRIM56, MYC, DDX60, RNF213,
VWA5A, FAM133B, NSMCE1, LRP1, ZDHHC17, SOCS3, ARPC1B, ZUP1, PSME2, POLD3, GPR15, XDH, SLFN5, CD274, TAP2, LY6E, CDCP1, IFNG, IFI44, USP31, NDUFAF5, TIMD4, DPH2, SERP1, RAB10,
PHF6, CHIT1, FBXO42, SOD2, CAPZA2, CERK, RIPK1, HERC6, ALKBH1, FCF1, CASP8AP2, ADAR, SP110, IRF2, ANKFY1, SLC30A7, PROS1, RBL1, MYBPH, ETNK1, ADAM9, LAP3, NUMA1, MORC3, WNK1,
ATP6V1B2, ADAMTS6, VCPIP1, GBP7, UBE2D3, TOX4, NUP153, GPATCH2, CMPK2, TENT4A, CCNYL1, TIFA, FKBP5, DENND1B, GRK5, NMI, PARP9, STAT5B, COX18, FJX1, NIPA2, FAM241A, SOWAHC, TOR3A, CNN3,
POMP, MRTO4, DDX4, GABPA, CEACAM19, SURF4, ZFP42, PPM1K, ACADL, IFITM3, CUTC, KCNV1, DAXX, GBP4, YTHDF1, CXCL3, FAS, S100A4, SEMA7A, TRIM21, PRDM1, NME2, PGM2, RBM43, NAPG,
GRAMD2B, IL33, RRP15, IFIT3, WARS1, ASCC3, IL22, ZC3HAV1, MITD1, TDRD7, RBM17, UBE2E1, DPH5, DNAJA2, NCOA7, XAF1, MAPK9, CALHM6, UBE2L6, SEMA4C, IFI16, RNF114, ACTR3, NABP1, PARP10,
PARP12, CASP1, PLEKHA4, SLC8A1, TNFSF10, TMEM140, MYD88, PHIP, TRPM2, PCGF5, RIGI, TUT4, IL15, RWDD4, TIMM9, TMEM128, KHDRBS3, OLFM1, MCMBP, BIRC2, SH3TC1, AZI2, KBTBD2, SMU1, C21orf91,
RBM3, TMUB1, ATF7IP2, NAA20, NGF, CLINT1, DHX58, PLAAT3, SLC30A1, RNF217, DUSP10, ZBP1, NFYB, PARP11, HK2, YME1L1, RAP1A, CCL2, SMC5, NT5C3A, FNBP4, GBP2, ZC3H7A, ZNF800, LIPN,
PRRX2, MAJIN, ELF1, XRN1, TXNDC9, ITPRID2, FASTKD4, PSMA7, EGR2, B2M, SLAMF8, APOOL, MARK1, PPP1R3D, CYBC1, FGL2, ARRDC4, PDCD10, TCEANC, ABCB5, TLR3, PLAC8, FBL, MIER3, PSMG4,
CCDC25, TAF5, IDNK, RAPGEF2, PCDHB15, SLC24A1, CSF1, MINDY3, RIOX2, PIK3C2B, PADI4, BCL6, ITPKC, CCL3L3, KATNA1, NASP, TNFSF13B, TIMM23, ACOD1, SLURP1, SLFN13, EMILIN2, NFIL3, CHIC2, IRF9,
NUDT13, UBE2J1, RNF19B, TMCC2, RNF149, FGD6, ATP6V0A2, SLC2A9, TAP1, TMX3, SAP30, CPNE3, LPP, PAX6, CDK7, SBNO2, CASP4, FCGR1A, SNX10, HLA-E, OSMR, UTP20, TUT7, TARS1

Decreased expression (300):
ARPC1A MRPL18 PURG MRPS21 RIT1 RGL2 TAFAZZIN MSL1 BDH2 G6PC3 EMC10 CNTLN ANKRD42 DECR2 PURB EXOC8 TMEM177 CNOT10 COL14A1 FANCC ZNF524 C19orf53 MMP24 SPCS1 FRMD8
MAP3K3 JMY FZD2 ACAD10 MYOF DGKQ SLC38A9 RAB11FIP3 RPS6KA5 VPS33B CYB5R5 REV3L FREY1 CCDC28A BCAS3 SHISA2 SNRNP200 RMI1 NDUFA6 CHKB MRI1 DDHD2 SMARCA2 NOSTRIN MYL6
PPM1A MBLAC2 PHB2 MRPL49 CAB39L SPOCK2 ZNF608 PHETA1 ANAPC16 METAP1D GPD2 LUC7L INPP5E TTLL5 YBX1 KCTD12 ZBTB22 SLC25A10 RUSF1 RTN3 PAM LONP1 NAXE ARMC10 SIAE
RP9 TSC2 CRYZ IFT52 SYNRG BLOC1S1 ALDH9A1 OLFML2A MGST3 DPY30 CDH4 AFG1L TTC7B VAMP5 RPL7 TSPAN7 SNAPC5 TTBK2 ATP5IF1 MAPK14 PGP ANKRD46 ADIPOR1 ECSIT UQCRB
FAM162B KIAA0586 SNURF CEP152 FAU BNIP3L ABCF3 DDX46 KLHL21 MLH3 ATXN2 MRPL14 PSPH LZTR1 ULK3 TBATA MAPK8IP1 FAM3A WWTR1 HDAC10 PCM1 GNPTG SRI ZFTRAF1 ADIPOR2
PPIP5K1 RNF146 GET4 PABIR2 ACVRL1 GTF2I SH3D19 STXBP4 COA3 PCBP4 DENND2A SUCLA2 AGPAT3 ME2 FABP1 ATXN1 AGGF1 PPIA KIF13A ST3GAL6 JTB MARVELD1 CHMP3 GNB1L PATZ1
KIF1C ZNF641 TM2D2 SF3B2 MAP3K2 B4GALT4 DPP8 TSEN54 FRA10AC1 NR2F6 PTRHD1 RRM1 VKORC1 ZNF48 EZH1 TM4SF1 TLE2 CREB3L2 POT1 ASXL2 NRDC ANLN PPP2R1B MAST1 LAMC1
NICN1 CROT FBXL12 COMMD10 PURA ZFYVE9 LRRCC1 PDGFA ASNSD1 HEBP1 CDK4 ENPP5 STARD3NL NIT2 GBA2 RALBP1 MRM1 ZNF329 VGLL4 RAB11B TRIM41 NDUFC2 APPBP2 POU5F2 PPP6R3
PITPNM3 RAB2A SLC9A6 GJD2 TM9SF3 FAM149B1 VPS28 LOC100129361 STRADA GABARAPL1 RNASEH2C MLYCD RNF103 GIT2 C15orf61 SRR PPCDC LSM10 IFT46 KLC4 TTC5 FANCL SPEF1 ARHGEF11 LRRC20
SHISA3 ING2 RXRA ATG16L2 RPL22 APC SMTN ZNF267 HECTD3 THRB SPARC CD151 UBR3 ZNF250 DMWD SQSTM1 SETD1A VDAC1 MARF1 GNA11 DCTN3 ATP6V1F PIR ZNF664 PLA2G1B
ANKMY2 MIA3 ANAPC13 GET1 KDM3A EFS CBX1 MEPCE COPS5 ANTXR2 NCOR1 ATRX ISCU ZMYM2 ARHGEF4 SZT2 S100A6 TMEM9B UNC50 UBTF CPD MECOM XPO7 SCAP ZNF426
KIAA1191 ZNF827 INO80E NDST1 APBB1 RPAP1 PXMP4 ANKZF1 P3H4 PRKACA MAPK12 LDAF1 FBXO8 PPARGC1B MRC2 PROSER1 GNAL ZNF2 VSIG10 ANKRD24 CLASP1 APOC4 LDAH DNASE1L1 PARN
